Gene list: CMAHP KO mouse GSE59964 sample 2449
Species: Mus musculus
Database: Enrichr library Gene Perturbations from GEO
Study: GSE59964
Set type: genes differentially expressed after knockdown, knockout, mutation or overexpression of the named gene
Resource: http://www.ncbi.nlm.nih.gov/geo/

Up-regulated or higher (330):
4833439L19Rik, Abca8a, Abcc9, Abcf2, Acaa2, Acad8, Acer2, Acot11, Acox3, Actr3b, Adh1, Adh5, Adi1, Adra1a, Adrb2, Aebp2, Agtr1a, Ahsg, AIM1, Alox5ap, Anapc16, Ang, Angptl2, Ano10, Apoc1,
Aqp1, Arhgap24, As3mt, Ass1, Atf4, Atl2, Atp10d, Bag3, BC005537, Bdh1, Bhlhe40, Bltp2, Bmi1, C1qa, C1qb, C1qc, C3, Ca14, Capn2, Caprin1, Casp1, Ccl9, Ccng1, Ccr5, Cd14,
Cd274, Cd74, Cdkal1, Cdkn1c, Cebpb, Cela1, Cela3b, Cep63, Cep83, Ces1d, Chpt1, Ciapin1, Ciart, Cipc, Cldn15, Clec2d, Clec4a3, Clec7a, Coa5, Cobll1, Coq10b, Coq9, Cry2, Cs, Scp2,
Ctsb, Ctsc, Cul4a, Cxcl14, Cyb561, Cyp27a1, Dars1, Dbp, Ddx3y, Ddx5, Decr2, Dgat2, Dhrs1, Dnaja2, Gpt, Dusp16, Dusp28, Dusp7, Dusp8, Ednra, Eef2, Efr3a, Egln1, Ehd1, Eif3a,
Eif4e3, Emd, Entpd4, Epas1, Etfa, Etfdh, Fam107a, Fbxo3, Fbxo31, Fcgr3, Fgd2, Fkbp5, Folr2, G0s2, Galm, Gbp10, Gbp2, Gbp3, Gclm, Gfm1, Glrx5, Glud1, Gm4956, Gna12, Gpam,
Gpihbp1, Gpt2, Grb10, Gsta3, Gstp2, H2-Ab1, H2-Eb1, H2-M3, H2-T5, Hdhd2, Herc2, Herpud1, Hey1, Hfe, Hmgn5, Hnrnpa2b1, Hps5, Hs3st3a1, Hsd11b1, Hsd3b7, Hspa1a, Hspa8, Iars2, Idh1, Ier3,
Ifit2, Ifit3, Igtp, Il10ra, Inmt, Iqgap2, Ireb2, Irf7, Irgm2, Ivns1abp, Kras, L2hgdh, Lamc1, Ldaf1, Ldhd, Lgals3bp, Lims2, Lpar6, Lpin1, Lrpprc, Lrrc8a, Ly86, Lypla1, Lyz1, Lyz2,
Maco1, Man2a1, Map3k6, Mapk1, Mapk9, Marchf6, Mat2b, Mavs, Max, Mbd1, Mcts1, Mid1ip1, Midn, Mknk2, Mmadhc, Mme, Mocs2, Mrc1, Mreg, Mrps18c, Ms4a6d, Msto1, Mt1, Psap, Mzt1,
Nampt, Naprt, Nckap1, Nckap1l, Nfs1, Nherf2, Nid1, Noct, Nqo1, Nudt12, Oas2, Ola1, Opa1, Optn, Ostm1, P2ry1, P2ry14, Paqr7, Pcolce2, Pdk1, Pdzrn3, Per1, Per2, Pfkm, Pfkp,
Pgam1, Phkb, Pid1, Pik3r1, Pkia, Pla1a, Pld1, Pld4, Plin3, Plin4, Ppfibp1, Ppl, Ppm1a, Ppp1cb, Ppt1, Prodh, Prxl2b, Psme4, Pter, Ptgr3, Ptpn11, Rab12, Rab3d, Rab5a, Rab7,
Ranbp6, Rasl11b, Rbbp7, Rbm15, Retreg1, Rhog, Rassf4, Rnf34, Robo4, Rock2, Sbk1, Scara5, Sdcbp, Sec23a, Serhl, Serinc3, Sesn1, Slamf9, Slc15a4, Slc25a16, Slc25a20, Slc25a3, Slc25a33, Slc40a1, Slc46a3,
Slco2b1, Slk, Smyd2, Snd1, Sorbs1, Xdh, Sox7, Spast, Sqstm1, Srp54a, Stag2, Stard13, Stbd1, Stk35, Stradb, Suclg2, Sult1a1, Taf15, Tapbp, Tars3, Tatdn2, Tbc1d15, Tbrg4, Tecr, Tef,
Tgm2, Thrsp, Timm29, Timp3, Tinagl1, Tmem38b, Tom1, Trf, Tsc22d1, Tsc22d3, Tspan3, Ube2g1, Uchl3, Ugp2, Ugt1a10, Upk3b, Urah, Usp18, Usp2, Usp54, Vamp3, Vapb, Vtn, Wars1, Wfdc2,
Wwp1, Xlr4a, Yme1l1, Zfas1, Zfp597

Down-regulated or lower (270):
2310022B05Rik, 2410002F23Rik, Aacs, Aarsd1, Aasdh, Abr, Acaca, Actb, Acvr2b, Adcy4, Akap8l, Alas2, Alox12, Angptl4, Anxa5, Arhgap29, Arhgef19, Armcx2, Arv1, Atf5, Atp13a2, Atp5if1, Atp6v0e2, Bace1, Bcl2l11,
Bex3, Bicc1, Bik, Bmal1, Brd2, Bzw2, C1qtnf2, Castor2, Ccdc3, Ccn2, Ccnd2, Cdc14b, Cdc25a, Cdo1, Cdr2, Cerk, Cfd, Clock, Cmtm3, Col15a1, Col18a1, Col1a1, Col4a1, Col6a1, Col6a2,
Coq3, Csrp2, Ctnnal1, Cygb, Cyp4f13, D16Ertd472e, Dcaf15, Ddit4l, Ddx6, Dennd2b, Dhdh, Dido1, Dkk3, Ebpl, Ednrb, Egr1, Eif4ebp2, Eln, Elovl6, Emcn, Erdr1x, Erich5, Exoc2, F2r, Fam174c,
Fam78a, Fbln1, Fbn1, Fbxw7, Fmc1, Fndc10, Foxj2, Frmd6, Fscn1, Fxyd6, Gar1, Gdpd5, Gja1, Gja5, Glipr2, Gna13, Gprasp1, Gpx3, Grk5, Gtf3c5, H3f3b, Hba-a1, Hbb-bt, Hipk2, Hmgcs1,
Hmgcs2, Hmgn3, Hsd17b7, Hsd3b2, Hsf1, Hsp90b1, Hsph1, Ica1, Ift122, Igf2, Igfbp4, Igfbp5, Irs2, Irx3, Itga2b, Itgb5, Itpr1, Itprip, Junb, Kars1, Kdm6a, Klf7, Klhl6, Lbh, Ldb2,
Leo1, Lgals4, Lhfpl2, Lig3, Limk2, Lmcd1, Loxl1, Lrrc49, Lrrc8d, Lrrfip1, Maged2, Magi3, Mcrs1, Mdk, Med18, Mef2c, Meis1, Meis2, Mfap4, Mgp, Mier2, Miga2, Mmd, Mmgt2, Mmp14,
Mmp23, Mrps6, Mvp, Myl4, Mysm1, Mzb1, Nav1, Ncoa1, Ndn, Nedd9, Nfib, Nfil3, Nin, Nme1, Nop58, Nrp1, Nuak2, Odc1, Pcdh17, Pcdhga4, Pdia4, Pdk4, Pdlim3, Pdp2, Phc2,
Phlda1, Plekha5, Plekhg2, Plvap, Ppp1r1b, Ppp4c, Prelp, Prf1, Prkab1, Prkar1a, Pxylp1, Rbfox2, Rbp1, Rcan1, Rcan3, Rela, Rgl1, Rhbdl2, Rnf144a, Rpl23, Rpl3, Rps10, Rps21, S100a6, Satb1,
Scarf2, Scd1, Sec22b, Serpinf1, Shfl, Slc1a3, Slc22a1, Slc25a1, Slc29a1, Slc38a2, Slc38a9, Slc4a1, Slc7a7, Smad3, Snca, Snora65, Sphk1, Spon2, Sppl3, Sqle, Srrm2, Srsf2, Srsf3, Srsf5, Srsf6,
Stard10, Stard4, Stimate, Strip1, Stxbp1, Sybu, Syne1, Syt11, Sytl2, Tab1, Tbl1x, Tfrc, Thsd4, Tkt, Tmem204, Tmem51, Tmem82, Tnfaip1, Tnfaip2, Tpst1, Trim8, Trp53, Tsen15, Ttc14, Twf2,
Ubc, Unc13b, Vamp7, Vgll4, Vstm4, Vwf, Wsb1, Xbp1, Yeats2, Zdhhc21, Zeb2, Zfp148, Zfp157, Zfp318, Zfp385c, Zfp46, Zfp607a, Zmym3, Zscan26, Zxda
